Organism: Homo sapiens
Source: Enrichr library Old CMAP
Set type: genes differentially expressed after treatment with a drug or compound
Resource: http://www.broadinstitute.org/cmap/

Up-regulated or higher (100):
ACBD4, ACP3, ADAM23, AKR1C4, ALDOB, ALOX5AP, APOBEC3C, ASIC1, C1orf54, C1QL1, CA4, CACNB1, CARTPT, CASP4, CBX2, CCNJL, CD22, CD226, CD47, CD48, CFHR4, CHRNA10, CILP, COL4A2, CRHR2,
CXCL8, CXCR4, DBP, DCAF1, DGCR2, EDNRB, EFNB3, EGR3, ELAVL2, ELK3, EMCN, ERCC2, FAM76A, FBLN1, FBXO21, FCER1G, GAS1, GJB3, GSK3A, INE1, IQCC, IRF4, KANK1, KANSL3, KCNAB2,
KCNH2, KDM4B, KEL, KIF13A, KIF24, KIT, KLF12, KLHL25, LOC100288178, MAFF, MAPK8, MARK2, MED25, MTHFR, MUC5AC, MYF5, MYL4, NCOR2, NOVA2, NTM, PCDH11Y, PCDHGA1, PDCD2, PHF7, PICK1,
PLAU, PLCH1, PPP1R37, PRAMEF12, PROP1, RASGRF1, RORC, SERPINA10, SIGLEC8, SLC17A7, SLC19A3, SLC4A4, SYN2, SYN3, TACR1, TAS2R1, TF, THPO, TNFRSF13B, TRD, VCL, VWA5A, WNT16, WSCD1, XRCC6

Down-regulated or lower (100):
MARCHF8 AFAP1 ALPK1 ARHGDIB ARHGEF3 BGLAP BMP4 BTBD2 C14orf93 C1orf159 C6orf47 CALCOCO1 CAPG CCDC85C CEBPA CES3 CHAC1 CLBA1 CLK1 CLSTN2 CRYBB2P1 CYP1A1 DENND4A EFNA3 ENTPD7
F2R FAAH FAM120C FBXL7 FBXO31 FBXO46 FILIP1L FKBP1B GAMT GRPR H1-3 H2BC10 HOXB2 IKZF5 IL4R IRF7 KDM8 KIAA0319L KIF13B KLHL28 LINC03124 LOC100288640 LOC171220 LSM14B LYRM9
MAP3K6 MAPKBP1 METTL2B MINDY3 MTMR6 NLRX1 NT5E OSGIN1 PACS1 PDE6B PDK4 PHF8 PIGQ PLD3 PP14571 RAB11FIP5 RETREG1 RFNG RFXAP RHOBTB2 RPAP1 RPL23AP32 RRAGB SCRN3 SDC3
SERPINE2 SGCG SLC16A2 SLC22A14 STARD5 SYNC TLR5 TRAIP UBTD1 UBXN6 USB1 VPS37A VPS54 VWA1 WDR25 ZBED1 ZNF205 ZNF324 ZNF329 ZNF41 ZNF446 ZNF532 ZNF747 ZNF750 ZNF8

Gene set: lorglumide-5619
